Gene set: CPC007 HA1E 24H-BRD-K55502647-10.0
Species: Homo sapiens
Database: Enrichr library LINCS L1000 Chem Pert
Set type: genes differentially expressed after treatment with a drug or compound
Resource: https://clue.io/

Up-regulated or higher (32):
- PRB1 (proline rich protein BstNI subfamily 1)
- KIF2C (kinesin family member 2C)
- DCAF6 (DDB1 and CUL4 associated factor 6)
- PPFIBP1 (PPFIB scaffold protein 1)
- DPYD (dihydropyrimidine dehydrogenase)
- ALG8 (ALG8 alpha-1,3-glucosyltransferase)
- OPRM1 (opioid receptor mu 1)
- LARP1 (La ribonucleoprotein 1, translational regulator)
- BBS4 (Bardet-Biedl syndrome 4)
- TCF21 (transcription factor 21)
- RANBP3 (RAN binding protein 3)
- CD40 (CD40 molecule)
- TMEM230 (transmembrane protein 230)
- ZWILCH (zwilch kinetochore protein)
- HLA-DRA (major histocompatibility complex, class II, DR alpha)
- DPF2 (double PHD fingers 2)
- ADRA1A (adrenoceptor alpha 1A)
- PPP2R5D (protein phosphatase 2 regulatory subunit B'delta)
- HDGFL3 (HDGF like 3)
- HHEX (hematopoietically expressed homeobox)
- HGD (homogentisate 1,2-dioxygenase)
- GATA1 (GATA binding protein 1)
- DHRS2 (dehydrogenase/reductase 2)
- BAZ2A (bromodomain adjacent to zinc finger domain 2A)
- NMT1 (N-myristoyltransferase 1)
- KCNK5 (potassium two pore domain channel subfamily K member 5)
- TMT1A (thiol methyltransferase 1A)
- CACTIN (cactin, spliceosome C complex subunit)
- CTBP2 (C-terminal binding protein 2)
- CHORDC1 (cysteine and histidine rich domain containing 1)
- PSMC6 (proteasome 26S subunit, ATPase 6)
- PHC1 (polyhomeotic homolog 1)

Down-regulated or lower (26):
- KATNA1 (katanin catalytic subunit A1)
- PRPF18 (pre-mRNA processing factor 18)
- ARFRP1 (ARF related protein 1)
- DYNC2LI1 (dynein cytoplasmic 2 light intermediate chain 1)
- CEACAM5 (CEA cell adhesion molecule 5)
- CDK10 (cyclin dependent kinase 10)
- CYP2A7 (cytochrome P450 family 2 subfamily A member 7)
- TAFAZZIN (tafazzin, phospholipid-lysophospholipid transacylase)
- ZSCAN12 (zinc finger and SCAN domain containing 12)
- ATG3 (autophagy related 3)
- LDAH (lipid droplet associated hydrolase)
- GTF2I (general transcription factor IIi)
- GAPDH (glyceraldehyde-3-phosphate dehydrogenase)
- DEFB1 (defensin beta 1)
- ZNF10 (zinc finger protein 10)
- ELK4 (ETS transcription factor ELK4)
- PPP2R5A (protein phosphatase 2 regulatory subunit B'alpha)
- PSMB10 (proteasome 20S subunit beta 10)
- ITGB4 (integrin subunit beta 4)
- CD44 (CD44 molecule (IN blood group))
- EBF2 (EBF transcription factor 2)
- PDIA5 (protein disulfide isomerase family A member 5)
- CHD3 (chromodomain helicase DNA binding protein 3)
- MEIS3P1 (Meis homeobox 3 pseudogene 1)
- FOXM1 (forkhead box M1)
- BZW1 (basic leucine zipper and W2 domains 1)
